Organism: Homo sapiens
Source: Harmonizome dataset CMAP Signatures of Differentially Expressed Genes for Small Molecules
Set type: small molecule perturbation
Association: gene-small molecule associations by differential expression of gene following small molecule perturbation
Measurement: gene expression by microarray

Increased expression (100):
- UROD (uroporphyrinogen decarboxylase)
- ABAT (4-aminobutyrate aminotransferase)
- JAM3 (junctional adhesion molecule 3)
- CTDSPL (CTD small phosphatase like)
- ALDH3B1 (aldehyde dehydrogenase 3 family member B1)
- SYNDIG1 (synapse differentiation inducing 1)
- MAPK8IP2 (mitogen-activated protein kinase 8 interacting protein 2)
- SLC35F6 (solute carrier family 35 member F6)
- POU2F2 (POU class 2 homeobox 2)
- SLC4A7 (solute carrier family 4 member 7)
- L3MBTL1 (L3MBTL histone methyl-lysine binding protein 1)
- AGGF1 (angiogenic factor with G-patch and FHA domains 1)
- RBPMS (RNA binding protein, mRNA processing factor)
- GBP2 (guanylate binding protein 2)
- KCNH6 (potassium voltage-gated channel subfamily H member 6)
- ARK2N (arkadia (RNF111) N-terminal like PKA signaling regulator 2N)
- OPCML (opioid binding protein/cell adhesion molecule like)
- RAB3GAP2 (RAB3 GTPase activating non-catalytic protein subunit 2)
- GPR3 (G protein-coupled receptor 3)
- SMURF1 (SMAD specific E3 ubiquitin protein ligase 1)
- TNFRSF21 (TNF receptor superfamily member 21)
- FZD4 (frizzled class receptor 4)
- CD79B (CD79b molecule)
- NUMA1 (nuclear mitotic apparatus protein 1)
- MBL1P (mannose binding lectin 1, pseudogene)
- KCND3 (potassium voltage-gated channel subfamily D member 3)
- ARHGEF12 (Rho guanine nucleotide exchange factor 12)
- DLX2 (distal-less homeobox 2)
- INPP5D (inositol polyphosphate-5-phosphatase D)
- STS (steroid sulfatase)
- TRAFD1 (TRAF-type zinc finger domain containing 1)
- SIPA1L3 (signal induced proliferation associated 1 like 3)
- EIF1 (eukaryotic translation initiation factor 1)
- C5 (complement C5)
- MAP3K1 (mitogen-activated protein kinase kinase kinase 1)
- PPARA (peroxisome proliferator activated receptor alpha)
- TBC1D9 (TBC1 domain family member 9)
- CRIM1 (cysteine rich transmembrane BMP regulator 1)
- UGCG (UDP-glucose ceramide glucosyltransferase)
- EIF2AK2 (eukaryotic translation initiation factor 2 alpha kinase 2)
- EEF2KMT (eukaryotic elongation factor 2 lysine methyltransferase)
- ZBTB25 (zinc finger and BTB domain containing 25)
- FBXO22 (F-box protein 22)
- UPK2 (uroplakin 2)
- SLC9A1 (solute carrier family 9 member A1)
- PRKCA (protein kinase C alpha)
- CDHR1 (cadherin related family member 1)
- RYR2 (ryanodine receptor 2)
- JPT2 (Jupiter microtubule associated homolog 2)
- GALNT10 (polypeptide N-acetylgalactosaminyltransferase 10)
- BTD (biotinidase)
- MORN1 (MORN repeat containing 1)
- CD58 (CD58 molecule)
- CMAHP (cytidine monophospho-N-acetylneuraminic acid hydroxylase, pseudogene)
- CORT (cortistatin)
- AGMAT (agmatinase (putative))
- ICA1 (islet cell autoantigen 1)
- LIMD2 (LIM domain containing 2)
- RPL13P5 (ribosomal protein L13 pseudogene 5)
- GPM6B (glycoprotein M6B)
- SS18 (SS18 subunit of BAF chromatin remodeling complex)
- WIPI1 (WD repeat domain, phosphoinositide interacting 1)
- P2RY1 (purinergic receptor P2Y1)
- SPAG8 (sperm associated antigen 8)
- DST (dystonin)
- PDLIM2 (PDZ and LIM domain 2)
- RGS4 (regulator of G protein signaling 4)
- PTPN11 (protein tyrosine phosphatase non-receptor type 11)
- ZNF324 (zinc finger protein 324)
- TRIM62 (tripartite motif containing 62)
- PDLIM5 (PDZ and LIM domain 5)
- BLTP1 (bridge-like lipid transfer protein family member 1)
- TFF2 (trefoil factor 2)
- ANKRD13C-DT (ANKRD13C divergent transcript)
- POU4F1 (POU class 4 homeobox 1)
- TNKS (tankyrase)
- HOXA1 (homeobox A1)
- RMND5A (required for meiotic nuclear division 5 homolog A)
- MYL4 (myosin light chain 4)
- TANC2 (tetratricopeptide repeat, ankyrin repeat and coiled-coil containing 2)
- FLJ21369
- PSKH1 (protein serine kinase H1)
- IKZF1 (IKAROS family zinc finger 1)
- SLC48A1 (solute carrier family 48 member 1)
- MAPRE2 (microtubule associated protein RP/EB family member 2)
- TRMT9B (tRNA methyltransferase 9B (putative))
- NEBL (nebulette)
- TRGV5 (T cell receptor gamma variable 5)
- MED27 (mediator complex subunit 27)
- ZNF337 (zinc finger protein 337)
- STAP1 (signal transducing adaptor family member 1)
- EMSY (EMSY transcriptional repressor, BRCA2 interacting)
- FLJ42627 (uncharacterized LOC645644)
- MTUS1 (microtubule associated scaffold protein 1)
- SLC20A2 (solute carrier family 20 member 2)
- FERMT1 (FERM domain containing kindlin 1)
- MAGI2 (membrane associated guanylate kinase, WW and PDZ domain containing 2)
- FLJ11292
- MVK (mevalonate kinase)
- AURKA (aurora kinase A)

Decreased expression (99):
- A1CF (APOBEC1 complementation factor)
- ACP3 (acid phosphatase 3)
- ADTRP (androgen dependent TFPI regulating protein)
- AGO4 (argonaute RISC component 4)
- ALKBH4 (alkB homolog 4, lysine demethylase)
- ALS2CL (ALS2 C-terminal like)
- ARHGEF10L (Rho guanine nucleotide exchange factor 10 like)
- ATP6V0E2 (ATPase H+ transporting V0 subunit e2)
- BHLHE41 (basic helix-loop-helix family member e41)
- C11orf21 (chromosome 11 open reading frame 21)
- C1orf105 (chromosome 1 open reading frame 105)
- C1orf56 (chromosome 1 open reading frame 56)
- C22orf46P (chromosome 22 open reading frame 46, pseudogene)
- CA5BP1 (carbonic anhydrase 5B pseudogene 1)
- CAPN15 (calpain 15)
- CASZ1 (castor zinc finger 1)
- CBL (Cbl proto-oncogene)
- CCDC71 (coiled-coil domain containing 71)
- CDA (cytidine deaminase)
- CEP295 (centrosomal protein 295)
- COLEC10 (collectin subfamily member 10)
- CRY2 (cryptochrome circadian regulator 2)
- CTAGE9 (CTAGE family member 9)
- CTSK (cathepsin K)
- DDX60 (DExD/H-box helicase 60)
- DGAT1 (diacylglycerol O-acyltransferase 1)
- DOK3 (docking protein 3)
- ECM1 (extracellular matrix protein 1)
- EPHB6 (EPH receptor B6)
- FAM114A1 (family with sequence similarity 114 member A1)
- FAM184A (family with sequence similarity 184 member A)
- FCGR3B (Fc gamma receptor IIIb)
- FHL3 (four and a half LIM domains 3)
- FMOD (fibromodulin)
- GABRA4 (gamma-aminobutyric acid type A receptor subunit alpha4)
- GRIP2 (glutamate receptor interacting protein 2)
- GTF2IRD1 (GTF2I repeat domain containing 1)
- H4C4 (H4 clustered histone 4)
- JUP (junction plakoglobin)
- KIAA0753 (KIAA0753)
- KIF3B (kinesin family member 3B)
- KLK15 (kallikrein related peptidase 15)
- LINC00115 (long independently transcribed non-coding RNA 115)
- LRP2 (LDL receptor related protein 2)
- MAPKBP1 (mitogen-activated protein kinase binding protein 1)
- MCTP2 (multiple C2 and transmembrane domain containing 2)
- MICALL2 (MICAL like 2)
- MOCOS (molybdenum cofactor sulfurase)
- MPP3 (MAGUK p55 scaffold protein 3)
- MRM1 (mitochondrial rRNA methyltransferase 1)
- MTNAP1 (mitochondrial nucleoid associated protein 1)
- MX2 (MX dynamin like GTPase 2)
- NIPAL2 (NIPA like domain containing 2)
- NTHL1 (nth like DNA glycosylase 1)
- NXF2 (nuclear RNA export factor 2)
- OSGEPL1 (O-sialoglycoprotein endopeptidase like 1)
- P2RX5 (purinergic receptor P2X 5)
- PADI1 (peptidyl arginine deiminase 1)
- PDPR (pyruvate dehydrogenase phosphatase regulatory subunit)
- PEAK1 (pseudopodium enriched atypical kinase 1)
- PLA2G15 (phospholipase A2 group XV)
- PRKG2 (protein kinase cGMP-dependent 2)
- PRSS12 (serine protease 12)
- RAB13 (RAB13, member RAS oncogene family)
- RAB3IL1 (RAB3A interacting protein like 1)
- RELB (RELB proto-oncogene, NF-kB subunit)
- RGL1 (ral guanine nucleotide dissociation stimulator like 1)
- RNF122 (ring finger protein 122)
- RPAP1 (RNA polymerase II associated protein 1)
- SERPINI2 (serpin family I member 2)
- SLC22A14 (solute carrier family 22 member 14)
- SLC22A5 (solute carrier family 22 member 5)
- SLC44A1 (solute carrier family 44 member 1)
- SLC67A1 (solute carrier family 67 member 1)
- SNAPC2 (small nuclear RNA activating complex polypeptide 2)
- SPIB (Spi-B transcription factor)
- SPINT1 (serine peptidase inhibitor, Kunitz type 1)
- SSTR5 (somatostatin receptor 5)
- ST8SIA5 (ST8 alpha-N-acetyl-neuraminide alpha-2,8-sialyltransferase 5)
- STUM (stum, mechanosensory transduction mediator homolog)
- STXBP5L (syntaxin binding protein 5L)
- TBC1D2 (TBC1 domain family member 2)
- TM4SF5 (transmembrane 4 L six family member 5)
- TMC7 (transmembrane channel like 7)
- TRAF2 (TNF receptor associated factor 2)
- TRPV1 (transient receptor potential cation channel subfamily V member 1)
- TTC4 (tetratricopeptide repeat domain 4)
- TUBA3C (tubulin alpha 3c)
- TUBA4B (tubulin alpha 4b)
- UCN (urocortin)
- USB1 (U6 snRNA biogenesis phosphodiesterase 1)
- USP5 (ubiquitin specific peptidase 5)
- VASP (vasodilator stimulated phosphoprotein)
- VCPIP1 (valosin containing protein interacting protein 1)
- VEGFB (vascular endothelial growth factor B)
- XAB2 (XPA binding protein 2)
- ZC2HC1A (zinc finger C2HC-type containing 1A)
- ZKSCAN3 (zinc finger with KRAB and SCAN domains 3)
- ZNF665 (zinc finger protein 665)

Gene list: acemetacin-2411
